# IC-86621

Organism: Homo sapiens
Source: DSigDB
Evidence: expression signature from Connectivity Map microarrays

Up in MCF7 cells (1):
- APP (amyloid beta precursor protein)
